Set: Rutin (trihydrate)_LoVo
Species: Homo sapiens
Database: Harmonizome dataset Tahoe Therapeutics Tahoe 100M Perturbation Atlas
Description: Rutin (trihydrate) perturbation in LoVo cell line (Tahoe Therapeutics)
Set type: drug perturbation
Association: gene-drug perturbation associations by differential expression of gene following drug perturbation
Measurement: gene expression by RNA-seq

Increased expression (100):
MDM2, HSPA5, FLNB, FAT1, HNRNPA1, DSCAM, EEF2, KMT2C, MYH9, GFPT1, EPS8, GOLGA4, EIF4B, RPL4, OGA, EEF1A1, ACTN4, RPL3, CTNND1, HSP90B1, DSPP, CANX, FOXO1, GCNT3, EXT1,
MYO6, SPTBN1, LMO7, HDLBP, MED13L, ANKRD11, ZFC3H1, PRELID2, ZFAND3, CTNNA1, LAMB3, EREG, AKAP13, HSP90AB1, TNIP1, ESYT2, NPM1, PPP2R2A, SMAD3, ZC3H11A, CCPG1, KDM3A, GARS1, USP3, FBXW7,
BTBD9, UGT1A6, WAC, MON2, SEC31A, UBE2H, UBR4, ESRP1, RPL19, HSPA8, LRRC1, ATXN1, TAF15, SEMA4B, YME1L1, PDIA4, ITPRID2, KCNK1, CDC42SE2, AFDN, TNFRSF10B, ZNF292, IQGAP1, AFF4, SND1,
PPP1R15A, VPS37B, PTEN, KDM4B, MGAT5, SREBF2, COG5, RNF145, CORO1C, NCKAP1, EPHA2, MARCHF6, CDK19, ARGLU1, ABHD17C, GRB10, ETNK1, CAMTA1, SHROOM3, OSBPL3, SUCO, POU2F1, GOLGA3, PIK3C2A, RPL7

Decreased expression (100):
RPS6 GAPDH CD55 RPLP1 TPT1 THSD4 RPLP0 POTEF ACTG1 RPS8 HSP90AA1 TMSB10 RPS19 HSPD1 RPL35A IMMP2L PTMA RPLP2 PTPRG RPS13 SLC12A2 RPL34 RPL31 RPL23 HLA-B
SPINK13 PABPC1 RACK1 PKM RPL28 RPS23 RPL9 EGR1 SP100 RPL8 MX1 LGR5 MT2A RPS14 EIF2AK2 RPL32 GPRC5A S100A10 S100A9 PPP3CA IFI6 PARP14 ZC3HAV1 RPL12 PFN1
FOXP1 CLDN4 RPS5 IFI27 RBM25 CALM1 PERP RPS3 RPL37A PDE4D RPS24 RPS29 IFITM3 RPS27A RPS15 DDX60L RPS21 PTPRK PTPRB DIAPH2 RPL36 ENO1 PTPRR IL1RAPL1 RPL18
WWOX RPS16 DDX60 LOC102724023 CEACAM5 CCSER1 RABGAP1L NAP1L1 DEK INTS6 STAT1 RPS11 CHCHD2 JUN FTL NPSR1 RPL27A NUCKS1 S100A6 RPL17-C18orf32 TBCA RIGI RPL38 MX2 FHIT
